Organism: Homo sapiens
Source: Harmonizome dataset NIBR DRUG-seq U2OS MoA Box Gene Expression Profiles
Set type: drug perturbation
Association: gene-drug perturbation associations by differential expression of gene following drug perturbation
Measurement: gene expression by RNA-seq

Increased expression (4):
- C11orf24 (chromosome 11 open reading frame 24)
- BEX2 (brain expressed X-linked 2)
- NNMT (nicotinamide N-methyltransferase)
- RERGL (RERG like)

Set: AC-76-BB72_1uM
Dose=1uM, Norepinephrine, alpha-Adrenoceptor Agonists;beta-Adrenoceptor Agonists targeting ADRA1D, ADRA1B, ADRA1A, ADRA2A, ADRA2B, ADRA2C, ADRB3, TAAR1 (Novartis, 439260)
Link: https://pubchem.ncbi.nlm.nih.gov/compound/439260
